Set: colchicine-5675
Species: Homo sapiens
Database: Harmonizome dataset CMAP Signatures of Differentially Expressed Genes for Small Molecules
Set type: small molecule perturbation
Association: gene-small molecule associations by differential expression of gene following small molecule perturbation
Measurement: gene expression by microarray

Increased expression (97):
ACTG2, ADAMTSL4, ADGRL3, ADH1A, ADH1B, AMACR, AMPD3, ANGEL2, ANK1, ANXA2P1, ATF3, ATP8A1, ATXN2L, BAZ2A, BET1L, CARD10, CCL27, CCNJL, CYP2C9, CYP7B1, DDX11, DSCAM, DUSP10, ECE1, EDN1,
EGFR, FAM110B, FCGR2C, FGD1, FSTL3, FUT6, FYB1, GABRA2, GH1, GIMAP5, GIT2, GNG3, GPR143, GRM8, HEG1, HPCAL4, HSPA12A, ICOS, INPP4A, INPP5B, INSL5, ITM2A, JUN, KLF6, KRT16,
KRT17, LMTK1, LOC100131510, LPIN1, LTBP4, MAPKBP1, MBP, MEAK7, MYO9B, MYT1L, NMT1, NPAS2, NRSN2, ONECUT2, PCLO, PLAAT1, POU2F2, POU6F1, PRKCQ, PTP4A3, RAPGEF1, RUNX1, SAMD4A, SLC23A2, SNTA1,
SOCS7, SVEP1, SYP, SYT2, TBX5, TEDAR, TGFB2, THBS3, TIMP3, TLR2, TMLHE, TMT1A, TNFRSF25, TRIM36, VN1R1, VNN2, WHRN, ZCCHC14, ZNF500, ZSCAN18, ZYX, ZZEF1

Decreased expression (99):
- ABCA12 (ATP binding cassette subfamily A member 12)
- ABCC2 (ATP binding cassette subfamily C member 2)
- ACVR2B (activin A receptor type 2B)
- ARID3B (AT-rich interaction domain 3B)
- ASH1L (ASH1 like histone lysine methyltransferase)
- ATF7IP2 (activating transcription factor 7 interacting protein 2)
- ATP10D (ATPase phospholipid transporting 10D (putative))
- BMP15 (bone morphogenetic protein 15)
- BMP4 (bone morphogenetic protein 4)
- BST2 (bone marrow stromal cell antigen 2)
- CASS4 (Cas scaffold protein family member 4)
- CCDC121 (coiled-coil domain containing 121)
- CD302 (CD302 molecule)
- CDADC1 (cytidine and dCMP deaminase domain containing 1)
- CTDP1 (CTD phosphatase 1)
- CYP26A1 (cytochrome P450 family 26 subfamily A member 1)
- DGAT1 (diacylglycerol O-acyltransferase 1)
- DHRS3 (dehydrogenase/reductase 3)
- DNAJA4 (DnaJ heat shock protein family (Hsp40) member A4)
- DTX4 (deltex E3 ubiquitin ligase 4)
- EDAR (ectodysplasin A receptor)
- ERCC4 (ERCC excision repair 4, endonuclease catalytic subunit)
- FAABTP (fatty acid amide binding transmembrane protein)
- FOXA1 (forkhead box A1)
- FOXRED2 (FAD dependent oxidoreductase domain containing 2)
- FRAT1 (FRAT regulator of Wnt signaling pathway 1)
- FSD1 (fibronectin type III and SPRY domain containing 1)
- GPR27 (G protein-coupled receptor 27)
- GPRASP1 (G protein-coupled receptor associated sorting protein 1)
- H1-4 (H1.4 linker histone, cluster member)
- H2AC15 (H2A clustered histone 15)
- H4C4 (H4 clustered histone 4)
- HCFC1 (host cell factor C1)
- HERC5 (HECT and RLD domain containing E3 ubiquitin protein ligase 5)
- HOXA4 (homeobox A4)
- HS3ST3A1 (heparan sulfate-glucosamine 3-sulfotransferase 3A1)
- ITGA3 (integrin subunit alpha 3)
- KIAA0894
- LAX1 (lymphocyte transmembrane adaptor 1)
- LINC00115 (long independently transcribed non-coding RNA 115)
- LOC202181
- LOC730101 (uncharacterized LOC730101)
- LONRF3 (LON peptidase N-terminal domain and ring finger 3)
- LRRC37A3 (leucine rich repeat containing 37 member A3)
- LRRC49 (leucine rich repeat containing 49)
- LSM14B (LSM family member 14B)
- LTBP2 (latent transforming growth factor beta binding protein 2)
- MAP3K1 (mitogen-activated protein kinase kinase kinase 1)
- MICAL1 (microtubule associated monooxygenase, calponin and LIM domain containing 1)
- MICOS10P1 (MICOS10 pseudogene 1)
- MRNIP (MRN complex interacting protein)
- N4BP3 (NEDD4 binding protein 3)
- NALF1 (NALCN channel auxiliary factor 1)
- NKX3-2 (NK3 homeobox 2)
- NPIPB15 (nuclear pore complex interacting protein family member B15)
- NPIPB3 (nuclear pore complex interacting protein family member B3)
- NXPE3 (neurexophilin and PC-esterase domain family member 3)
- OR7E156P (olfactory receptor family 7 subfamily E member 156 pseudogene)
- OR7E47P (olfactory receptor family 7 subfamily E member 47 pseudogene)
- OVGP1 (oviductal glycoprotein 1)
- PARP16 (poly(ADP-ribose) polymerase family member 16)
- PCOTH (prostate and testis expressed opposite C1QTNF9B and MIPEP)
- PDE6C (phosphodiesterase 6C)
- PDE8B (phosphodiesterase 8B)
- PDK4 (pyruvate dehydrogenase kinase 4)
- PIGN (phosphatidylinositol glycan anchor biosynthesis class N)
- POLH (DNA polymerase eta)
- POM121 (POM121 transmembrane nucleoporin)
- PRELID3A (PRELI domain containing 3A)
- PRICKLE3 (prickle planar cell polarity protein 3)
- PRSS16 (serine protease 16)
- PTPRU (protein tyrosine phosphatase receptor type U)
- RGS2 (regulator of G protein signaling 2)
- RIGI (RNA sensor RIG-I)
- RNPEPL1 (arginyl aminopeptidase like 1)
- RUSC2 (RUN and SH3 domain containing 2)
- SCG2 (secretogranin II)
- SLC12A5 (solute carrier family 12 member 5)
- SLC68A1 (solute carrier family 68 member 1)
- SLC9A1 (solute carrier family 9 member A1)
- SMPD2 (sphingomyelin phosphodiesterase 2)
- SOX12 (SRY-box transcription factor 12)
- SPINK5 (serine peptidase inhibitor Kazal type 5)
- SPRY2 (sprouty RTK signaling antagonist 2)
- TBR1 (T-box brain transcription factor 1)
- TGFBR3 (transforming growth factor beta receptor 3)
- TH (tyrosine hydroxylase)
- TIGD6 (tigger transposable element derived 6)
- TMPRSS3 (transmembrane serine protease 3)
- TUT1 (terminal uridylyl transferase 1, U6 snRNA-specific)
- ULBP2 (UL16 binding protein 2)
- USP27X (ubiquitin specific peptidase 27 X-linked)
- VIM (vimentin)
- ZNF16 (zinc finger protein 16)
- ZNF205 (zinc finger protein 205)
- ZNF408 (zinc finger protein 408)
- ZNF428 (zinc finger protein 428)
- ZNF747 (zinc finger protein 747)
- ZNF862 (zinc finger protein 862)
